Set: BRD-K37516186
Species: Homo sapiens
Database: Harmonizome dataset LINCS L1000 CMAP Chemical Perturbation Consensus Signatures
Set type: small molecule perturbation
Association: gene-small molecule associations by differential expression of gene following small molecule perturbation
Measurement: gene expression by L1000 assay

Increased expression (61):
- CDHR2 (cadherin related family member 2)
- ITGAE (integrin subunit alpha E)
- TMEM187 (transmembrane protein 187)
- CDC42EP4 (CDC42 effector protein 4)
- POM121L2 (POM121 transmembrane nucleoporin like 2)
- TEX13B (testis expressed 13B)
- PRUNE1 (prune exopolyphosphatase 1)
- JAG1 (jagged canonical Notch ligand 1)
- DES (desmin)
- TLR4 (toll like receptor 4)
- PTK7 (protein tyrosine kinase 7 (inactive))
- MYH8 (myosin heavy chain 8)
- CNPY3 (canopy FGF signaling regulator 3)
- MMP2 (matrix metallopeptidase 2)
- CCL24 (C-C motif chemokine ligand 24)
- COL21A1 (collagen type XXI alpha 1 chain)
- DDC (dopa decarboxylase)
- HOXC5 (homeobox C5)
- TYW2 (tRNA wybutosine-synthesizing protein 2)
- TTC21B (tetratricopeptide repeat domain 21B)
- S100A3 (S100 calcium binding protein A3)
- GAPDH (glyceraldehyde-3-phosphate dehydrogenase)
- SOX1 (SRY-box transcription factor 1)
- CAV3 (caveolin 3)
- NOS3 (nitric oxide synthase 3)
- TRPC2 (transient receptor potential cation channel subfamily C member 2 (pseudogene))
- CNTFR (ciliary neurotrophic factor receptor)
- MYL11 (myosin light chain 11)
- FRS3 (fibroblast growth factor receptor substrate 3)
- HRH2 (histamine receptor H2)
- HINT1 (histidine triad nucleotide binding protein 1)
- MYH3 (myosin heavy chain 3)
- DNAL4 (dynein axonemal light chain 4)
- MYBPH (myosin binding protein H)
- GFI1 (growth factor independent 1 transcriptional repressor)
- IL12RB1 (interleukin 12 receptor subunit beta 1)
- FAM110B (family with sequence similarity 110 member B)
- RBKS (ribokinase)
- NMUR1 (neuromedin U receptor 1)
- CLUL1 (clusterin like 1)
- ARSD (arylsulfatase D)
- RFC2 (replication factor C subunit 2)
- DGCR6L (DiGeorge syndrome critical region gene 6 like)
- CRACDL (CRACD like)
- ATP2B3 (ATPase plasma membrane Ca2+ transporting 3)
- PRPSAP1 (phosphoribosyl pyrophosphate synthetase associated protein 1)
- CHN1 (chimerin 1)
- RPP38 (ribonuclease P/MRP subunit p38)
- MILR1 (mast cell immunoglobulin like receptor 1)
- NR0B1 (nuclear receptor subfamily 0 group B member 1)
- CHRNA1 (cholinergic receptor nicotinic alpha 1 subunit)
- NAALADL1 (N-acetylated alpha-linked acidic dipeptidase like 1)
- GCHFR (GTP cyclohydrolase I feedback regulator)
- SSTR3 (somatostatin receptor 3)
- FLT3 (fms related receptor tyrosine kinase 3)
- ACOX1 (acyl-CoA oxidase 1)
- CIITA (class II major histocompatibility complex transactivator)
- CLDN14 (claudin 14)
- PHKG1 (phosphorylase kinase catalytic subunit gamma 1)
- IL13RA2 (interleukin 13 receptor subunit alpha 2)
- SNHG32 (small nucleolar RNA host gene 32)

Decreased expression (57):
NFKB2 HMG20B MRPS2 GOLT1B RPL23AP32 RRH MFSD12 ZNF814 FABP2 RAVER2 SGK1 PIWIL1 ADCYAP1 DIAPH3 IPO13 EXOC6B MAGI1 IFNA4 PSMB7 PTPRN2 UTY ZNF135 NPR2 IFNA7 ASIC1
COLEC11 EDDM3A IFNA5 EDF1 WNT10B BCL2A1 TYRP1 IFNA16 KIF14 DOCK3 APBB3 SLC7A10 PMPCA DLGAP2 DDX18 ATF6 TFF1 PROS1 TPBG IFNA14 SURF1 VEZT ZNF83 CTAGE1 SCGB2A2
CORO7 TFF3 PLBD1 TXNL4A LINC00474 USP2 DSG1
